# Doxorubicin-3 mg/kg in Saline-Rat-Heart-5d

Organism: Rattus norvegicus
Source: Enrichr library DrugMatrix
Set type: genes differentially expressed in rat or human cells and tissues after a compound
Resource: https://ntp.niehs.nih.gov/drugmatrix/

Up-regulated or higher (296):
Lrp1, Gstp1, Wbp2, Psmc4, Itm2c, Anxa5, Bri3, C17h6orf62-ps1, Akr1b1, Nedd4, Uxt, Tacr1, Htra1, Rbis, Pacc1, Cox17, Fez2, Gpx3, Selenof, Rad23b, Cryab, Csrp1, Eef1b2, Psmb7, Casq1,
Decr1, Eif4ebp1, Dnajc8, Ankmy2, Psmc1, Mgmt, Btf3, Sorbs2, Arhgap44, Scn4a, Rps19, Lyve1, Hfe, Rps10, Pbld1, Pln, Mrpl53, Sod1, Bola1, Swi5, Comtd1, Txndc12, Sptbn1, Gadd45a, Tmod1,
Fam76a, HIST1H4B, Hsbp1, Nit2, Glul, Gask1b, Tgm2, Sert1, Phlda3, Psma5, Rps20, Hmgn3, Maf1, Ttc1, Gpihbp1, Use1, Psmd6, Anapc11, Nop53, Rab11b, Rnase4, Gdi2, Ccn2, Nnt, Rpl39,
Adora3, Ca14, Sccpdh, Vps25, Pccb, Col4a5, Lrrfip1, Aldh3a1, Copb2, Hectd1, Bzw1, Pkig, Scn7a, Rps11, Rack1, Acox1, Cpt1a, Timp2, Uba2, Ivns1abp, Get4, Retsat, Mccc1, Nrbp2, Uqcrc2,
Sesn1, Vdac2, Gpx8, Kcna2, Mylk3, Ddx6, Psmc2, S100a16, Gypc, Cnn1, Dusp3, Hspa8, Pole4, Hspa4, Ephx1, Cdc50a, Ppp2ca, Ptgr1, Sulf2, Cpt1b, Rarres2, Rpl12, Selenbp1, Fgl2, Bgn,
Tubb4b, Kank1, Actn2, Ilk, Klhl41, Apoe, Sf3b2, Cidea, Ltap1, Lhfpl6, Postn, Bcap31, Rps15, Dcn, Bfar, Wls, Rpl23, Cd63, Gtf2h5, Ugp2, Ptgis, Ybx1, Tmt1a, Dkk3, Pacsin3,
Serf2, Copa, Grpel1, Mrps23, Thbs4, Nfe2l2, Smad5, Ddc, Laptm4b, RGD1561181, Aoc3, Pnpla2, Tsc22d1, Rpl10, Mrpl10, Rbbp7, Rps6, Bcas2, Btbd1, Cavin2, Tmed2, Dnpep, Cbr4, Flna, Ldhb,
Sparc, Dcxr, Tmem80, Ube2b, Cpd, Mybpc3, Ldb3, Hadhb, Pgm5, Pklr, Rpl10a, Hbp1, Neurl2, Rpsa, Hspb8, Cox7a2l, Brd2, Cops9, Tpt1, Sdcbp, Mgp, Cul3, Mrpl11, Rpl32, Habp4,
Fundc1, Son, Hmgn1, Wdr45, Rprd1b, Tspan3, Mmp2, Abi3bp, Sorbs1, Srsf5, C10h17orf58, Csrp3, Fyttd1, Atp5mc3, Cxxc5, Gda, Cops4, Sfrp2, Stmp1, Ppp1cb, Echs1, Nexn, Psma4, Ehd4, S100a4,
Mfge8, Egln3, Dstn, Pmp22, Cav1, Selenop, Ak3, Pdlim3, Sult1a1, Fhl1, Psma1, Chst10, Lamp1, Myh11, Fcf1, Ptgr2, Ppp2r1b, Hipk1, Ccn3, Gsta3, Eln, Rps3a, Ciao2b, Psma6, Ppm1b,
Sln, Slain2, Plpbp, Hprt1, Sat2, Rab29, Tpm2, Cdc42, Cp, Sparcl1, Mfap5, Perp, Stat3, Srrm2, Rps17, Lamtor2, Sypl1, Serping1, Fbln5, Ccn5, Ltbp4, Bex3, Ibsp, Pfdn5, Vim,
Ccdc80, Mtus1, Cdkn1a, Cxcl11, Tbca, Cd36, Pdia3, Npm1, Lias, Anxa1, Tceal9, Rraga, Selenow, Tagln, Tceal8, Akr1a1, Ppfibp1, Hibadh, Bhlhe41, Tsen34, Cox6a2

Down-regulated or lower (303):
Atp5pb, Mrps5, Ndufb5, LOC690109, Plxnd1, Adamtsl4, Hccs, S100a9, Lrrc4b, Fos, Dync1li2, Doc2g, Tfrc, Macrod1, Rcan2, Kmt5a, Calm3, Dennd2b, Atp5f1c, Phb2, Agrn, Akt1, Pcca, Atp5mc1, Stmn1,
Csde1, Vegfb, Lypla2, Alas1, Top1, Adam15, LOC120102456, Uqcrh, Lamtor1, Dnajc15, Mfn2, Plec, Mdh1, Snrpb, Pxmp2, Nlgn2, Prkar1a, Obscn, Pkdcc, Slc3a1, Nme2, Ap2m1, Rrad, Pck1, Ntmt1,
RT1-Da, Acaa2, Vegfa, Col5a3, Tcp1, Tmem50b, Ckm, Pcsk7, Adprhl1, Pkp2, Tpm1, Arhgef7, Slc25a4, Hopx, Mpc1, Gbe1, Tgoln2, Atp5mf, Hao2, Bckdhb, Apln, Mmp14, Slc2a4, Efnb3, Fxyd2,
Ndufa3, Snrnp27, Usp18, Memo1, Xirp1, Sh3bgr, Fh, Urod, Ngdn, Ube2r2, Prkar2a, Atp5po, Ppp1r18, Emc10, Aqp7, Nap1l4, Immt, Nudt4, Ppp1r14c, Mrpl45, Trim72, Abra, Acy1, Egln1, Btg2,
Atp5f1a, Myl3, Ppa1, Ndufa5, Lsm5, Mapk6, Pmm2, Acot13, Timm10, Cs, Asic3, Shmt2, Fitm1, Slc25a3, Dhrs7c, Micos10, Pgap6, Arid2, Rbpms2, Trex1, Ehd2, Pdk1, Inpp5a, Prp2, Timm17a,
Timm21, Vdac3, Pts, Rpl6, Atf3, Dab2ip, Rxrg, Park7, Ndufv2, Iqsec2, Ptpn11, Hspb3, Nrep, Gnb1, Il2rg, Lrpprc, Prph, C1h19orf81, Pgam1, Dsp, Penk, Hhatl, Smap2, Hnrnpm, Bmal1,
Ldhal1, Cfl1, Casq2, Akt2, Tyrobp, Rangrf, Babam1, Ybx3, Mpst, Tagln2, Mrps35, Fhl2, Tle5, Chordc1, Cox14, Klc1, Dlat, Alad, Gpc1, Inha, Hspb6, Kgd4, Tnni3, Cox5a, Rasl10b,
Ccdc167, Ccdc141, Dhrs11, Mmp15, Igfbp5, Coq7, Palm2akap2, Alkbh3, Bckdk, Fbxw5, Acta1, Depp1, Mrps16, Acadm, Slc16a1, Tcf4, Atp5mc2, Wsb2, Col6a3, Acadl, Trak1, Smpd1, Rtl8a, Itgb1bp2, C20h6orf136,
Dpp4, Sgta, Fth1, Mcrip2, Etnk1, Sgcb, Ldha, Miga2, Chpt1, Pcsk6, Hacd1, Nptxr, Uqcc2, Cox8b, Klc4, Irf7, Ndufs7, Ndufb7, Acads, Cd74, Ywhah, Tcea3, Nr0b2, Cisd1, C1qbp,
Ndufb11, Acadvl, Ndufb10, Slc38a2, Psmd2, Gpsm1, Cox7b, Rps8, Mdh2, Shank3, Clu, Taf4, Nudt3, Poglut3, Dyrk2, Tmem65, Tmcc2, Clic2, Atp1b1, Tmem14c, Plpp7, Alas2, Bzw2, Mavs, Acss2,
Pdk4, Inpp5f, Rnpep, Ciapin1, Agpat1, Ndufb8, Mtfp1, Cox10, Pabir1, Asb8, Lgals1, Ndufaf8, Mlip, Adra1b, Ucp2, Coq10a, Crat, Ola1, Bpgm, Myh9, Ptcd3, Psme1, Pecr, Zfand6, Pgk1,
Bola3, Dmrt2, Arhgap21, Zfp36l1, Coa5, Ndufs2, Mrps9, Plcg1, Ndufa10l1, Samm50, Mrpl42, Atp5f1d, Hadh, Ankrd9, Hrc, Scp2, Phospho1, Ccng1, Ddit4l, Pla2g5, Apoo, Tuba1b, Naxe, Ehd1, Hspb7,
Chchd3, Rsad2, Cisd3
